CPC006 A549 6H-16-hydroxytriptolide-0.08
Homo sapiens, Enrichr library LINCS L1000 Chem Pert

Set type: genes differentially expressed after treatment with a drug or compound
Resource: https://clue.io/

Up-regulated or higher (101):
- A4GALT (alpha 1,4-galactosyltransferase (P1PK blood group))
- ABCE1 (ATP binding cassette subfamily E member 1)
- ABI2 (abl interactor 2)
- ACD (ACD shelterin complex subunit and telomerase recruitment factor)
- ACOX1 (acyl-CoA oxidase 1)
- ADCK2 (aarF domain containing kinase 2)
- ADCY9 (adenylate cyclase 9)
- ADCYAP1 (adenylate cyclase activating polypeptide 1)
- ADRA1A (adrenoceptor alpha 1A)
- AKTIP (AKT interacting protein)
- ALDH1A3 (aldehyde dehydrogenase 1 family member A3)
- ALPK1 (alpha kinase 1)
- APAF1 (apoptotic peptidase activating factor 1)
- APBA3 (amyloid beta precursor protein binding family A member 3)
- ASPH (aspartate beta-hydroxylase)
- ASS1 (argininosuccinate synthase 1)
- ATP2A3 (ATPase sarcoplasmic/endoplasmic reticulum Ca2+ transporting 3)
- ATP6V0A2 (ATPase H+ transporting V0 subunit a2)
- ATXN2L (ataxin 2 like)
- BAX (BCL2 associated X, apoptosis regulator)
- BBS4 (Bardet-Biedl syndrome 4)
- BCKDHB (branched chain keto acid dehydrogenase E1 subunit beta)
- BMERB1 (bMERB domain containing 1)
- BTD (biotinidase)
- C2CD2L (C2CD2 like)
- C6orf47 (chromosome 6 open reading frame 47)
- CAMK2B (calcium/calmodulin dependent protein kinase II beta)
- CCDC91 (coiled-coil domain containing 91)
- CCDC92 (coiled-coil domain containing 92)
- CCR1 (C-C motif chemokine receptor 1)
- CD163 (CD163 molecule)
- CD55 (CD55 molecule (Cromer blood group))
- CDK10 (cyclin dependent kinase 10)
- CFAP298 (cilia and flagella associated protein 298)
- CFH (complement factor H)
- CIB2 (calcium and integrin binding family member 2)
- CIZ1 (CDKN1A interacting zinc finger protein 1)
- CLTA (clathrin light chain A)
- CNOT3 (CCR4-NOT transcription complex subunit 3)
- CNOT8 (CCR4-NOT transcription complex subunit 8)
- COL4A3 (collagen type IV alpha 3 chain)
- COLGALT2 (collagen beta(1-O)galactosyltransferase 2)
- DCLK1 (doublecortin like kinase 1)
- DEFB1 (defensin beta 1)
- DICER1 (dicer 1, ribonuclease III)
- DLG1 (discs large MAGUK scaffold protein 1)
- DPM2 (dolichyl-phosphate mannosyltransferase subunit 2, regulatory)
- ECEL1 (endothelin converting enzyme like 1)
- EMCN (endomucin)
- ETF1 (eukaryotic translation termination factor 1)
- FBXL8 (F-box and leucine rich repeat protein 8)
- FGFR3 (fibroblast growth factor receptor 3)
- GAPDH (glyceraldehyde-3-phosphate dehydrogenase)
- GATD3 (glutamine amidotransferase class 1 domain containing 3)
- HNRNPA3 (heterogeneous nuclear ribonucleoprotein A3)
- ID4 (inhibitor of DNA binding 4)
- IER3IP1 (immediate early response 3 interacting protein 1)
- IGHA1 (immunoglobulin heavy constant alpha 1)
- IGHM (immunoglobulin heavy constant mu)
- IGSF3 (immunoglobulin superfamily member 3)
- IL12A (interleukin 12A)
- IL16 (interleukin 16)
- ITGB4 (integrin subunit beta 4)
- ITGB5 (integrin subunit beta 5)
- ITPR1 (inositol 1,4,5-trisphosphate receptor type 1)
- JUN (Jun proto-oncogene, AP-1 transcription factor subunit)
- KAZN (kazrin, periplakin interacting protein)
- KNL1 (kinetochore scaffold 1)
- LAMB4 (laminin subunit beta 4)
- LDLR (low density lipoprotein receptor)
- LINC03124 (long independently transcribed non-coding RNA 3124)
- MFNG (MFNG O-fucosylpeptide 3-beta-N-acetylglucosaminyltransferase)
- MPP3 (MAGUK p55 scaffold protein 3)
- NFIB (nuclear factor I B)
- NOS2 (nitric oxide synthase 2)
- NOTCH2 (notch receptor 2)
- NPHP4 (nephrocystin 4)
- NR3C1 (nuclear receptor subfamily 3 group C member 1)
- NR3C2 (nuclear receptor subfamily 3 group C member 2)
- NR4A3 (nuclear receptor subfamily 4 group A member 3)
- NRXN2 (neurexin 2)
- OAT (ornithine aminotransferase)
- PDS5A (PDS5 cohesin associated factor A)
- PHC1 (polyhomeotic homolog 1)
- PPFIBP2 (PPFIB scaffold protein 2)
- PPIA (peptidylprolyl isomerase A)
- PROM1 (prominin 1)
- RASGRF1 (Ras protein specific guanine nucleotide releasing factor 1)
- RREB1 (ras responsive element binding protein 1)
- SBSPON (somatomedin B and thrombospondin type 1 domain containing)
- ST3GAL5 (ST3 beta-galactoside alpha-2,3-sialyltransferase 5)
- TCF12 (transcription factor 12)
- TGM2 (transglutaminase 2)
- TM9SF1 (transmembrane 9 superfamily member 1)
- TMT1A (thiol methyltransferase 1A)
- XK (X-linked Kx blood group antigen, Kell and VPS13A binding protein)
- ZKSCAN4 (zinc finger with KRAB and SCAN domains 4)
- ZNF132 (zinc finger protein 132)
- ZNF451 (zinc finger protein 451)
- ZWINT (ZW10 interacting kinetochore protein)
- ZXDB (zinc finger X-linked duplicated B)

Down-regulated or lower (139):
- A1CF (APOBEC1 complementation factor)
- ACAA1 (acetyl-CoA acyltransferase 1)
- ADH5 (alcohol dehydrogenase 5 (class III), chi polypeptide)
- AIP (AHR interacting HSP90 co-chaperone)
- AKAP13 (A-kinase anchoring protein 13)
- ANGPTL2 (angiopoietin like 2)
- AOC4P (amine oxidase copper containing 4, pseudogene)
- AP3S2 (adaptor related protein complex 3 subunit sigma 2)
- APOBEC3G (apolipoprotein B mRNA editing enzyme catalytic subunit 3G)
- APOM (apolipoprotein M)
- AQP4 (aquaporin 4)
- ARHGAP25 (Rho GTPase activating protein 25)
- ARHGAP32 (Rho GTPase activating protein 32)
- ARHGAP33 (Rho GTPase activating protein 33)
- ARID5B (AT-rich interaction domain 5B)
- ARPP19 (cAMP regulated phosphoprotein 19)
- ASMT (acetylserotonin O-methyltransferase)
- ATP10D (ATPase phospholipid transporting 10D (putative))
- ATP8B4 (ATPase phospholipid transporting 8B4 (putative))
- AURKA (aurora kinase A)
- AURKB (aurora kinase B)
- BAD (BCL2 associated agonist of cell death)
- BAHCC1 (BAH domain and coiled-coil containing 1)
- BCAN (brevican)
- BIN1 (bridging integrator 1)
- BSPRY (B-box and SPRY domain containing)
- BTG3 (BTG anti-proliferation factor 3)
- C3 (complement C3)
- CACNA1I (calcium voltage-gated channel subunit alpha1 I)
- CACNB3 (calcium voltage-gated channel auxiliary subunit beta 3)
- CALCA (calcitonin related polypeptide alpha)
- CALU (calumenin)
- CAMSAP1 (calmodulin regulated spectrin associated protein 1)
- CASP3 (caspase 3)
- CCR2 (C-C motif chemokine receptor 2)
- CCR9 (C-C motif chemokine receptor 9)
- CD7 (CD7 molecule)
- CD84 (CD84 molecule)
- CDK5RAP2 (CDK5 regulatory subunit associated protein 2)
- CENPC (centromere protein C)
- CENPF (centromere protein F)
- CHI3L1 (chitinase 3 like 1)
- CHIC2 (cysteine rich hydrophobic domain 2)
- CHRNG (cholinergic receptor nicotinic gamma subunit)
- CLPX (caseinolytic mitochondrial matrix peptidase chaperone subunit X)
- CNDP2 (carnosine dipeptidase 2)
- COL6A1 (collagen type VI alpha 1 chain)
- COL9A2 (collagen type IX alpha 2 chain)
- CRB1 (crumbs cell polarity complex component 1)
- CSRP1 (cysteine and glycine rich protein 1)
- CSTF2T (cleavage stimulation factor subunit 2 tau variant)
- CYLD (CYLD lysine 63 deubiquitinase)
- CYP27B1 (cytochrome P450 family 27 subfamily B member 1)
- DDIT4 (DNA damage inducible transcript 4)
- DENR (density regulated re-initiation and release factor)
- DHX34 (DExH-box helicase 34)
- DHX40 (DEAH-box helicase 40)
- DIAPH1 (diaphanous related formin 1)
- DIP2C (DIP2 acetate--CoA ligase C (putative))
- DMAC2L (distal membrane arm assembly component 2 like)
- DMTF1 (cyclin D binding myb like transcription factor 1)
- DPP6 (dipeptidyl peptidase like 6)
- DPYSL3 (dihydropyrimidinase like 3)
- DSCC1 (DNA replication and sister chromatid cohesion 1)
- DYNC1I1 (dynein cytoplasmic 1 intermediate chain 1)
- EDA (ectodysplasin A)
- EDNRB (endothelin receptor type B)
- EGFR (epidermal growth factor receptor)
- EMC7 (ER membrane protein complex subunit 7)
- EML3 (EMAP like 3)
- EPHA3 (EPH receptor A3)
- ERAP1 (endoplasmic reticulum aminopeptidase 1)
- ERGIC3 (ERGIC and golgi 3)
- FAIM (Fas apoptotic inhibitory molecule)
- FHL2 (four and a half LIM domains 2)
- FKBP4 (FKBP prolyl isomerase 4)
- FN1 (fibronectin 1)
- FUCA1 (alpha-L-fucosidase 1)
- GABRB3 (gamma-aminobutyric acid type A receptor subunit beta3)
- GALNT2 (polypeptide N-acetylgalactosaminyltransferase 2)
- GJA5 (gap junction protein alpha 5)
- GNA12 (G protein subunit alpha 12)
- HAND2 (heart and neural crest derivatives expressed 2)
- HEG1 (heart development protein with EGF like domains 1)
- HERC4 (HECT and RLD domain containing E3 ubiquitin protein ligase 4)
- HFE (homeostatic iron regulator)
- HIF1AN (hypoxia inducible factor 1 subunit alpha inhibitor)
- HINT1 (histidine triad nucleotide binding protein 1)
- HIPK3 (homeodomain interacting protein kinase 3)
- HLA-B (major histocompatibility complex, class I, B)
- HLA-C (major histocompatibility complex, class I, C)
- HROB (homologous recombination factor with OB-fold)
- HSF1 (heat shock transcription factor 1)
- ICAM3 (intercellular adhesion molecule 3)
- IGHM (immunoglobulin heavy constant mu)
- IPO13 (importin 13)
- ITCH (itchy E3 ubiquitin protein ligase)
- KIF14 (kinesin family member 14)
- KLHL21 (kelch like family member 21)
- KXD1 (KxDL motif containing 1)
- LIPA (lipase A, lysosomal acid type)
- MOK (MOK protein kinase)
- MUC1 (mucin 1, cell surface associated)
- NFKBIE (NFKB inhibitor epsilon)
- NNT (nicotinamide nucleotide transhydrogenase)
- NOSIP (nitric oxide synthase interacting protein)
- NPC1 (NPC intracellular cholesterol transporter 1)
- NRAS (NRAS proto-oncogene, GTPase)
- NUSAP1 (nucleolar and spindle associated protein 1)
- OPLAH (5-oxoprolinase, ATP-hydrolysing)
- OSGIN1 (oxidative stress induced growth inhibitor 1)
- PGM1 (phosphoglucomutase 1)
- PHKB (phosphorylase kinase regulatory subunit beta)
- PLSCR3 (phospholipid scramblase 3)
- PRDX6 (peroxiredoxin 6)
- PSMA7 (proteasome 20S subunit alpha 7)
- PSMD2 (proteasome 26S subunit ubiquitin receptor, non-ATPase 2)
- PSPH (phosphoserine phosphatase)
- PTK2B (protein tyrosine kinase 2 beta)
- PTPRK (protein tyrosine phosphatase receptor type K)
- PUM2 (pumilio RNA binding family member 2)
- RAB3GAP1 (RAB3 GTPase activating protein catalytic subunit 1)
- RECK (reversion inducing cysteine rich protein with kazal motifs)
- REG1CP (regenerating family member 1 gamma, pseudogene)
- RFC2 (replication factor C subunit 2)
- RGS10 (regulator of G protein signaling 10)
- RPL28 (ribosomal protein L28)
- SH3BP5 (SH3 domain binding protein 5)
- SLC19A4P (solute carrier family 19 member 4, pseudogene)
- SMNDC1 (survival motor neuron domain containing 1)
- SPAG7 (sperm associated antigen 7)
- SQOR (sulfide quinone oxidoreductase)
- STAT1 (signal transducer and activator of transcription 1)
- TMCO1 (transmembrane and coiled-coil domains 1)
- USP14 (ubiquitin specific peptidase 14)
- USP6NL (USP6 N-terminal like)
- ZFYVE9 (zinc finger FYVE-type containing 9)
- ZNF107 (zinc finger protein 107)
- ZNF586 (zinc finger protein 586)
